Organism: Homo sapiens
Source: Enrichr library LINCS L1000 Chem Pert
Set type: genes differentially expressed after treatment with a drug or compound
Resource: https://clue.io/

Up-regulated or higher (90):
ABCC5, ADI1, AKAP8L, ALDOC, ARG2, ATF3, BRD2, CALM1, CCDC85B, CCND1, CD55, CD9, CEMIP, CKB, CLIC3, COL9A3, CXCL13, CYP51A1, DDX24, DHCR24, DHCR7, DLK1, DUSP14, EGR1, EIF5B,
EZR, FABP1, FDFT1, FNBP1, GAL, GPM6B, H1-2, H2AC25, H2AC6, H2AC8, H2BC12, H2BC12L, H2BC21, H2BC4, H2BC5, H2BC6, H2BC7, H2BC8, H2BC9, H3C10, HMGCR, HSD17B12, HSPA4L, IER5, IFI27,
IGHM, IL13RA2, IMPDH2, INSIG1, LAMP1, LRP4, LSS, MACROH2A1, MAST2, MSMO1, MT1E, MT1X, MYBL1, NCAM1, NELL2, NXF1, ODC1, ORM1, OSBPL3, PABPC4, PBX3, PEG3, PHLDA1, PLAAT1, PMAIP1,
PODXL, PSMD12, RAB11FIP1, RRAGD, SCD, SDC2, STAR, STXBP1, TGFA, TIPARP, TMEM158, TRIM24, TUBB2B, TUBB6, ZCCHC14

Down-regulated or lower (168):
AADAC, ABCC3, ABCG2, ABLIM1, ACAA2, ADRB2, AHR, AKR1C1, AKR1C2, AKR1C3, ALDH1A1, ALDH3A1, AMACR, ANG, ANXA4, AQP3, ATF1, BAD, BICC1, C1R, C1S, CA12, CALD1, CAMK2N1, CCL2,
CD200, CDH6, CDK1, CEACAM5, CEACAM6, CFLAR, COL1A1, COL3A1, COL4A1, COL4A2, COL5A2, COL6A3, CP, CRYZ, CST3, CXCL14, CXCL5, CYB5A, DCLK1, DEPP1, DHRS3, DIPK1A, DPYD, EDN1, ENPEP,
FAM13A, FLRT3, FMO5, FN1, FRY, GATM, GDF15, GGH, GLRX, GNG11, GSAP, GUCY1A1, GUCY1B1, GULP1, HDGFL3, HMGA2, HOPX, HOXB2, HOXB7, HPGD, HPN, HSD17B11, IFITM2, IGFBP3, IGFBP4,
IL1R1, INPP4B, IRS1, ITM2A, KCNJ15, KRT7, LGALS2, LGR4, LHX2, LOX, LPAR1, LPGAT1, LXN, LY6E, MANSC1, MAP7, MDFIC, MDK, MGAM, MLPH, MME, MMP7, MUC16, NETO2, NIBAN1,
NNMT, NOTCH3, NPR3, NREP, NRP1, NUAK1, PAIP1, PDE4B, PDE4D, PDGFD, PDZK1, PIGB, PKD2, PLAAT4, PLCL2, PLEKHA5, PLSCR1, POLE2, PON2, PPARG, PRKCH, PROS1, PRSS23, PTGIS, PTGS2,
PTPRM, PYCR1, RAP1GAP, RCN1, RHOBTB1, RNASE4, SCP2, SERPINA1, SEZ6L2, SGCE, SLC16A4, SLC17A3, SLC3A1, SLC47A1, SLC4A4, SNAP25, SORBS2, SORBS3, SPART, ST3GAL5, STEAP1, SVEP1, SYNE1, SYNPO, TBL1XR1,
TCIM, TFPI, TFPI2, TGM2, TLE2, TM4SF1, TNFAIP6, TNS3, TPM1, TSPAN6, UGT2B28, UPK1B, VAV3, VCAM1, VCAN, VWF, WFDC2, WNT5A

Set: LJP006 A549 24H-BI-2536-3.33
